Organism: Mus musculus
Source: Enrichr library HDSigDB Mouse 2021
Set type: gene signatures collected for Huntington's disease research
Resource: https://www.hdinhd.org/

Genes (24):
- Blm (Bloom syndrome, RecQ like helicase)
- Brca1 (breast cancer 1, early onset)
- Brca2 (breast cancer 2, early onset)
- Brip1 (BRCA1 interacting protein C-terminal helicase 1)
- Dna2 (DNA replication helicase/nuclease 2)
- Exo1 (exonuclease 1)
- Fancd2 (Fanconi anemia, complementation group D2)
- Nbn (nibrin)
- Palb2 (partner and localizer of BRCA2)
- Poln (DNA polymerase N)
- Rad18 (RAD18 E3 ubiquitin protein ligase)
- Rad50 (RAD50 double strand break repair protein)
- Rad51 (RAD51 recombinase)
- Rad52 (RAD52 homolog, DNA repair protein)
- Rad54l (RAD54 like (S. cerevisiae))
- Rbbp8 (retinoblastoma binding protein 8, endonuclease)
- Recql5 (RecQ protein-like 5)
- Rpa1 (replication protein A1)
- Rpa2 (replication protein A2)
- Rpa3 (replication protein A3)
- Topbp1 (topoisomerase (DNA) II binding protein 1)
- Ube2b (ubiquitin-conjugating enzyme E2B)
- Wrn (Werner syndrome RecQ like helicase)
- Xrcc3 (X-ray repair complementing 3)

Gene list: Interstrand Crosslinking: Homologous Recombination CHDI110
